# CPC013 HA1E 6H-BRD-K15592317-10.0

Organism: Homo sapiens
Source: Enrichr library LINCS L1000 Chem Pert
Set type: genes differentially expressed after treatment with a drug or compound
Resource: https://clue.io/

Up-regulated or higher (98):
- NQO2 (N-ribosyldihydronicotinamide:quinone dehydrogenase 2)
- MTMR7 (myotubularin related protein 7)
- ARID4B (AT-rich interaction domain 4B)
- RIMS2 (regulating synaptic membrane exocytosis 2)
- LMO4 (LIM domain only 4)
- IL22RA1 (interleukin 22 receptor subunit alpha 1)
- HSPG2 (heparan sulfate proteoglycan 2)
- ZNF821 (zinc finger protein 821)
- KDM4B (lysine demethylase 4B)
- HINT1 (histidine triad nucleotide binding protein 1)
- HNRNPA3 (heterogeneous nuclear ribonucleoprotein A3)
- SLC30A10 (solute carrier family 30 member 10)
- CBLL1 (Cbl proto-oncogene like 1)
- EPAS1 (endothelial PAS domain protein 1)
- EHD2 (EH domain containing 2)
- SERPINA6 (serpin family A member 6)
- PRDM5 (PR/SET domain 5)
- HSD17B11 (hydroxysteroid 17-beta dehydrogenase 11)
- ADH5 (alcohol dehydrogenase 5 (class III), chi polypeptide)
- CLCNKB (chloride voltage-gated channel Kb)
- PPP1CC (protein phosphatase 1 catalytic subunit gamma)
- LRPAP1 (LDL receptor related protein associated protein 1)
- PRNP (prion protein (Kanno blood group))
- EFCAB11 (EF-hand calcium binding domain 11)
- HUS1 (HUS1 checkpoint clamp component)
- CCDC59 (coiled-coil domain containing 59)
- ADCYAP1 (adenylate cyclase activating polypeptide 1)
- NPHP4 (nephrocystin 4)
- BET1 (Bet1 golgi vesicular membrane trafficking protein)
- LSM14A (LSM14A mRNA processing body assembly factor)
- CTBP2 (C-terminal binding protein 2)
- IGF1R (insulin like growth factor 1 receptor)
- COLQ (collagen like tail subunit of asymmetric acetylcholinesterase)
- ARHGAP35 (Rho GTPase activating protein 35)
- SDHD (succinate dehydrogenase complex subunit D)
- TGM1 (transglutaminase 1)
- TRIM13 (tripartite motif containing 13)
- LY75 (lymphocyte antigen 75)
- ITCH (itchy E3 ubiquitin protein ligase)
- POU5F1P4 (POU class 5 homeobox 1 pseudogene 4)
- ITIH3 (inter-alpha-trypsin inhibitor heavy chain 3)
- XK (X-linked Kx blood group antigen, Kell and VPS13A binding protein)
- PDE4DIP (phosphodiesterase 4D interacting protein)
- DPF2 (double PHD fingers 2)
- KAT8 (lysine acetyltransferase 8)
- NRP1 (neuropilin 1)
- DTNA (dystrobrevin alpha)
- PRCP (prolylcarboxypeptidase)
- MS4A12 (membrane spanning 4-domains A12)
- MSX1 (msh homeobox 1)
- ENTREP3 (endosomal transmembrane epsin interactor 3)
- L1CAM (L1 cell adhesion molecule)
- PPP2R5B (protein phosphatase 2 regulatory subunit B'beta)
- CTF1 (cardiotrophin 1)
- COCH (cochlin)
- MNAT1 (MNAT1 component of CDK activating kinase)
- PPIA (peptidylprolyl isomerase A)
- ATP6V0E1 (ATPase H+ transporting V0 subunit e1)
- PRAF2 (PRA1 domain family member 2)
- NR0B2 (nuclear receptor subfamily 0 group B member 2)
- TM4SF1 (transmembrane 4 L six family member 1)
- RAMP2 (receptor activity modifying protein 2)
- INHBE (inhibin subunit beta E)
- ELAC2 (elaC ribonuclease Z 2)
- KCNQ2 (potassium voltage-gated channel subfamily Q member 2)
- PPFIBP2 (PPFIB scaffold protein 2)
- EPS15 (epidermal growth factor receptor pathway substrate 15)
- TCF12 (transcription factor 12)
- ITGBL1 (integrin subunit beta like 1)
- NPY (neuropeptide Y)
- PKP3 (plakophilin 3)
- SLC29A1 (solute carrier family 29 member 1 (Augustine blood group))
- HAVCR1 (hepatitis A virus cellular receptor 1)
- LAMP2 (lysosome associated membrane protein 2)
- CALD1 (caldesmon 1)
- PATJ (PATJ crumbs cell polarity complex component)
- PPIL2 (peptidylprolyl isomerase like 2)
- NPRL3 (NPR3 like, GATOR1 complex subunit)
- ANO10 (anoctamin 10)
- CA14 (carbonic anhydrase 14)
- TAOK2 (TAO kinase 2)
- MVB12B (multivesicular body subunit 12B)
- CCL25 (C-C motif chemokine ligand 25)
- CRISP1 (cysteine rich secretory protein 1)
- RNASEH2A (ribonuclease H2 subunit A)
- SYNRG (synergin gamma)
- MAP2K2 (mitogen-activated protein kinase kinase 2)
- C11orf71 (chromosome 11 open reading frame 71)
- QKI (QKI, KH domain containing RNA binding)
- PLVAP (plasmalemma vesicle associated protein)
- ASAP2 (ArfGAP with SH3 domain, ankyrin repeat and PH domain 2)
- NCR3 (natural cytotoxicity triggering receptor 3)
- GZMA (granzyme A)
- HUNK (hormonally up-regulated Neu-associated kinase)
- NPTN (neuroplastin)
- ITGA2B (integrin subunit alpha 2b)
- GJB3 (gap junction protein beta 3)
- TAF6 (TATA-box binding protein associated factor 6)

Down-regulated or lower (64):
ESRRA ANXA11 TFDP1 ALDH6A1 AP1M2 FAM120A STAT5B ARMH3 AP4E1 EML3 GP2 AHNAK CD84 CENPC PHGDH GUK1 ATP2C1 FAM50A GNS ADGRB3 SBSPON PLPP1 GTF2E2 PTK2B CPNE6
DNAJC4 COG7 HFE ASGR2 CAPRIN2 APOC4 FDFT1 CLEC4M CD86 CBLB EIF1 ATF7IP HNRNPH2 AIMP2 DPH5 VPS51 ARNT2 CDSN BID USP14 BRCA2 CYP1A1 ABHD2 ACADL GGA1
DYNLL1 GPATCH8 ADCY2 EHD1 COPB2 TXNL4B HCG4 HLA-DRA ASIC1 ADSL DHRS2 SIRT5 PSMC6 RAB27A
